LJP009 MCF7 24H-dabrafenib-10
Homo sapiens, Enrichr library LINCS L1000 Chem Pert

Set type: genes differentially expressed after treatment with a drug or compound
Resource: https://clue.io/

Up-regulated or higher (61):
- SH3BP5 (SH3 domain binding protein 5)
- ESR1 (estrogen receptor 1)
- TUBB2A (tubulin beta 2A class IIa)
- SQSTM1 (sequestosome 1)
- DEPP1 (DEPP autophagy regulator 1)
- NRIP1 (nuclear receptor interacting protein 1)
- FADS1 (fatty acid desaturase 1)
- F2RL1 (F2R like trypsin receptor 1)
- TM4SF1 (transmembrane 4 L six family member 1)
- STC1 (stanniocalcin 1)
- CST1 (cystatin SN)
- F13A1 (coagulation factor XIII A chain)
- LRRC15 (leucine rich repeat containing 15)
- MDK (midkine)
- SERPINA5 (serpin family A member 5)
- SERPINB9 (serpin family B member 9)
- CP (ceruloplasmin)
- CHN1 (chimerin 1)
- ITGB5 (integrin subunit beta 5)
- MSMO1 (methylsterol monooxygenase 1)
- OSBPL10 (oxysterol binding protein like 10)
- DSP (desmoplakin)
- ASPH (aspartate beta-hydroxylase)
- NNMT (nicotinamide N-methyltransferase)
- LDLR (low density lipoprotein receptor)
- VDAC1 (voltage dependent anion channel 1)
- VTCN1 (V-set domain containing T cell activation inhibitor 1)
- RRAGD (Ras related GTP binding D)
- DDIT4 (DNA damage inducible transcript 4)
- MAGEA3 (MAGE family member A3)
- BPHL (biphenyl hydrolase like)
- PON2 (paraoxonase 2)
- ANXA1 (annexin A1)
- PPA1 (inorganic pyrophosphatase 1)
- CD55 (CD55 molecule (Cromer blood group))
- GLRX (glutaredoxin)
- HMGCS1 (3-hydroxy-3-methylglutaryl-CoA synthase 1)
- CLU (clusterin)
- PPIC (peptidylprolyl isomerase C)
- PHLDA2 (pleckstrin homology like domain family A member 2)
- GUSBP3 (GUSB pseudogene 3)
- MT1X (metallothionein 1X)
- CFI (complement factor I)
- GAGE3
- PCSK5 (proprotein convertase subtilisin/kexin type 5)
- MCUR1 (mitochondrial calcium uniporter regulator 1)
- DUSP1 (dual specificity phosphatase 1)
- AHNAK2 (AHNAK nucleoprotein 2)
- FDFT1 (farnesyl-diphosphate farnesyltransferase 1)
- TRPS1 (transcriptional repressor GATA binding 1)
- ALDH5A1 (aldehyde dehydrogenase 5 family member A1)
- PLAU (plasminogen activator, urokinase)
- CCNG2 (cyclin G2)
- S100A10 (S100 calcium binding protein A10)
- SERPINB1 (serpin family B member 1)
- LRRFIP1 (LRR binding FLII interacting protein 1)
- TUBB2B (tubulin beta 2B class IIb)
- COL11A1 (collagen type XI alpha 1 chain)
- IER3 (immediate early response 3)
- LAMA3 (laminin subunit alpha 3)
- LY75 (lymphocyte antigen 75)

Down-regulated or lower (55):
- RGS5 (regulator of G protein signaling 5)
- POU2AF1 (POU class 2 homeobox associating factor 1)
- COL9A3 (collagen type IX alpha 3 chain)
- ID2 (inhibitor of DNA binding 2)
- ALCAM (activated leukocyte cell adhesion molecule)
- RFC5 (replication factor C subunit 5)
- MN1 (MN1 proto-oncogene, transcriptional regulator)
- S100P (S100 calcium binding protein P)
- HEBP1 (heme binding protein 1)
- FBXO11 (F-box protein 11)
- TYRP1 (tyrosinase related protein 1)
- JCHAIN (joining chain of multimeric IgA and IgM)
- MGLL (monoglyceride lipase)
- PEA15 (proliferation and apoptosis adaptor protein 15)
- PCNA (proliferating cell nuclear antigen)
- CA2 (carbonic anhydrase 2)
- PCLAF (PCNA clamp associated factor)
- DLK1 (delta like non-canonical Notch ligand 1)
- IGKV1-5 (immunoglobulin kappa variable 1-5)
- PRC1 (protein regulator of cytokinesis 1)
- RRBP1 (ribosome binding protein 1)
- HMGCS2 (3-hydroxy-3-methylglutaryl-CoA synthase 2)
- ADGRA2 (adhesion G protein-coupled receptor A2)
- NR2F2 (nuclear receptor subfamily 2 group F member 2)
- IGFBP4 (insulin like growth factor binding protein 4)
- CX3CR1 (C-X3-C motif chemokine receptor 1)
- CTSH (cathepsin H)
- TBX2 (T-box transcription factor 2)
- BPIFA1 (BPI fold containing family A member 1)
- FHL1 (four and a half LIM domains 1)
- TMSB15A (thymosin beta 15A)
- CXCL12 (C-X-C motif chemokine ligand 12)
- ITM2A (integral membrane protein 2A)
- PLK1 (polo like kinase 1)
- IGKC (immunoglobulin kappa constant)
- FOXJ3 (forkhead box J3)
- MSMB (microseminoprotein beta)
- LRP4 (LDL receptor related protein 4)
- PXMP2 (peroxisomal membrane protein 2)
- SPATS2L (spermatogenesis associated serine rich 2 like)
- C7 (complement C7)
- RGS4 (regulator of G protein signaling 4)
- SLC16A3 (solute carrier family 16 member 3)
- CEBPA (CCAAT enhancer binding protein alpha)
- MARCKS (myristoylated alanine rich protein kinase C substrate)
- DKK3 (dickkopf Wnt signaling pathway inhibitor 3)
- LIG1 (DNA ligase 1)
- GINS2 (GINS complex subunit 2)
- IGFBP7 (insulin like growth factor binding protein 7)
- FOXF1 (forkhead box F1)
- IGLJ3 (immunoglobulin lambda joining 3)
- IGL (immunoglobulin lambda locus)
- SLAMF7 (SLAM family member 7)
- MFAP4 (microfibril associated protein 4)
- PLK2 (polo like kinase 2)
